Organism: Homo sapiens
Source: Harmonizome dataset CM4AI KOLF21J CRISPRi Gene Perturbation Atlas
Set type: gene perturbation
Association: gene-gene perturbation associations by differential expression of gene A following perturbation of gene B
Measurement: gene expression by RNA-seq

Increased expression (293):
WDR87, CACNA1I, C6orf58, LRG1, FNDC7, OPRL1, LBP, CCL3L3, MFAP4, KCNRG, C11orf87, PTGFR, NRROS, PTH2, UCP3, NME5, ADGRE3, NPPC, SERPINA11, PGAM4, UGT1A8, GFRA4, TNNI1, PLXDC1, HGD,
CNTNAP4, OSGIN1, PEAR1, POSTN, TRPV5, SFTPB, TMEM132C, ERAP2, RNASE9, NLRX1, SMCO1, DHRS9, RDH16, DBH, APOA1, CD226, MAGEC3, LOXL4, EVPL, OVCH1, CPLX4, PCDH8, GMFG, PLK5, COL15A1,
CRYGN, OXT, VSX1, CORO6, MPL, JCHAIN, MRC1, VCX, CHRDL2, NPAP1, CIMAP2, SPRR2F, C9orf43, MLN, CSGALNACT1, GPR37L1, IMPG1, GATA2, WDR93, PGA5, C9, CDKN2A, CDKN2C, HAO2, MYOCOS,
LBHD2, SPATA31H1, SMIM42, FAM240A, PRRT1B, NPIPA6, H3C13, MEIOSIN, GARIN6, DUSP29, VXN, RTL5, DIPK2B, SLC12A3, PRR18, KLRF1, TMEM229A, PTTG2, FAM153A, ZNF99, KLHL32, SAXO5, TSSK6, SLFN11, CD274,
LILRA6, NOTO, TXLNB, LCMT2, SCRG1, PCDHA3, SLAMF6, LEF1, ZNF575, SCRT1, UROC1, ULBP3, C3orf80, BBS5, CLDN5, CCDC17, TLE6, IFIT2, SLC6A1, TXK, ANKRD55, GTF2A1L, RPA4, FNDC5, MYF6,
SEMG1, CTCFL, COL6A5, CLIC5, DNAH12, TEX11, KLK6, CEL, TAS1R2, TBX1, KLK4, HS3ST6, TTBK1, DUSP26, YTHDF2, TP53AIP1, NLRC3, GABRB1, WFDC1, GOLGA6A, LYL1, MUC13, APBB1IP, TTC9B, SPATA1,
FAM209B, GABRR3, CAMK2A, KLF2, SIAH3, HSD17B13, UBQLNL, P2RX1, ANKS4B, SSC5D, CXCR2, SOD3, OR2F1, MAB21L3, TPPP3, ZC3H11D, SLX1B, CLCNKA, BIN2, LMX1B, MEPE, TM4SF19, MEIS1, ESPNL, PPP1R3C,
ADAM21, SLC17A3, OXER1, C17orf78, AHSG, LY6G6C, ZPBP, KCNK15, IFITM10, POU5F2, MEFV, NOS2, GFY, DNAJC22, FLRT3, SLC38A8, NTSR2, HIGD2B, OR4D1, MSMP, IP6K3, GDPD3, DPH1, RIBC1, APOL6,
CAPSL, PATE2, NPAS4, CHRM4, LDLRAD2, ACKR2, NKX6-2, PRSS55, CD81, PIGB, BRICD5, PCDHA6, SPOCD1, GRK7, GNG4, PPIL6, GTPBP4, HIPK4, GFER, TRMT10A, DUS3L, TFCP2L1, PRSS3, PSMB5, LIN9,
ACYP1, DCAF5, GPR149, MYO7A, BMAL1, TCEAL2, ABHD17B, ZFYVE27, PXYLP1, GGA1, PGP, NEIL1, F7, SYNGR1, ITGAV, CKMT1A, CFL1, LCAT, C1orf146, KLHL36, CRIPT, PRDX2, RABL6, DAD1, ITGA9,
GBA1, KCNH5, GALNTL6, HBEGF, PXK, KCTD19, KCTD16, KANK4, PCDH9, DUSP15, CDNF, MID2, ZNF501, TRAPPC4, PCDHGB6, UNC93A, YY2, CCDC74A, PJVK, STAC3, FRA10AC1, SPEG, CPLANE1, TSC22D3, STAM2,
TMEM203, CTU1, ANKMY2, AHR, RAB21, CTSD, STAMBP, RBBP5, CNEP1R1, RBM33, ATP2A3, IL17RD, TMEM98, EEF1AKMT4, NBR1, MPND, MT1G, MPST

Decreased expression (133):
- TSPEAR (thrombospondin type laminin G domain and EAR repeats)
- TRIM17 (tripartite motif containing 17)
- PKLR (pyruvate kinase L/R)
- KIRREL2 (kirre like nephrin family adhesion molecule 2)
- C17orf107 (chromosome 17 open reading frame 107)
- CD96 (CD96 molecule)
- ZNF703 (zinc finger protein 703)
- LURAP1L (leucine rich adaptor protein 1 like)
- FER1L6 (fer-1 like family member 6)
- ANKRD61 (ankyrin repeat domain 61)
- DPF3 (double PHD fingers 3)
- TOMM20L (translocase of outer mitochondrial membrane 20 like)
- CD86 (CD86 molecule)
- RPH3A (rabphilin 3A)
- DNAAF3 (dynein axonemal assembly factor 3)
- PSTPIP1 (proline-serine-threonine phosphatase interacting protein 1)
- SHC2 (SHC adaptor protein 2)
- NCCRP1 (NCCRP1, F-box associated domain containing)
- CC2D2B (coiled-coil and C2 domain containing 2B)
- KCNJ4 (potassium inwardly rectifying channel subfamily J member 4)
- GPNMB (glycoprotein nmb)
- KCNJ9 (potassium inwardly rectifying channel subfamily J member 9)
- AIFM3 (AIF family member 3)
- PRB3 (proline rich protein BstNI subfamily 3)
- ZNF221 (zinc finger protein 221)
- ZCCHC18 (zinc finger CCHC-type containing 18)
- SCUBE3 (signal peptide, CUB domain and EGF like domain containing 3)
- FKBP6 (FKBP prolyl isomerase family member 6 (inactive))
- ANKDD1B (ankyrin repeat and death domain containing 1B)
- TMC8 (transmembrane channel like 8)
- PCDH20 (protocadherin 20)
- FHIP2B (FHF complex subunit HOOK interacting protein 2B)
- LOC124904542 (uncharacterized LOC124904542)
- DUSP13B (dual specificity phosphatase 13B)
- PNLIPRP1 (pancreatic lipase related protein 1)
- RUNX3 (RUNX family transcription factor 3)
- SYNPO (synaptopodin)
- OR2AT4 (olfactory receptor family 2 subfamily AT member 4)
- HSD17B1 (hydroxysteroid 17-beta dehydrogenase 1)
- HASPIN (histone H3 associated protein kinase)
- MYO5B (myosin VB)
- DENND2A (DENN domain containing 2A)
- ABHD4 (abhydrolase domain containing 4, N-acyl phospholipase B)
- EXOSC7 (exosome component 7)
- NFX1 (nuclear transcription factor, X-box binding 1)
- GDPGP1 (GDP-D-glucose phosphorylase 1)
- MFSD1 (major facilitator superfamily domain containing 1)
- MYG1 (MYG1 exonuclease)
- LRRC4 (leucine rich repeat containing 4)
- DDX17 (DEAD-box helicase 17)
- TRIM35 (tripartite motif containing 35)
- CD44 (CD44 molecule (IN blood group))
- HNRNPM (heterogeneous nuclear ribonucleoprotein M)
- SOX11 (SRY-box transcription factor 11)
- FH (fumarate hydratase)
- SLC71A2 (solute carrier family 71 member 2)
- HYLS1 (HYLS1 centriolar and ciliogenesis associated)
- NDNF (neuron derived neurotrophic factor)
- IRAG1 (inositol 1,4,5-triphosphate receptor associated 1)
- SCN7A (sodium voltage-gated channel alpha subunit 7)
- GALNT10 (polypeptide N-acetylgalactosaminyltransferase 10)
- OLFM3 (olfactomedin 3)
- ANG (angiogenin)
- BIVM (basic, immunoglobulin-like variable motif containing)
- SHISAL1 (shisa like 1)
- TLCD2 (TLC domain containing 2)
- MGLL (monoglyceride lipase)
- COL16A1 (collagen type XVI alpha 1 chain)
- AATF (apoptosis antagonizing transcription factor)
- CATSPERQ (catsper channel auxiliary subunit theta)
- PDE11A (phosphodiesterase 11A)
- RHOV (ras homolog family member V)
- VWA5B1 (von Willebrand factor A domain containing 5B1)
- MRPL16 (mitochondrial ribosomal protein L16)
- SYN3 (synapsin III)
- SLC5A2 (solute carrier family 5 member 2)
- RAP2B (RAP2B, member of RAS oncogene family)
- CNBD2 (cyclic nucleotide binding domain containing 2)
- COL6A1 (collagen type VI alpha 1 chain)
- NKIRAS2 (NFKB inhibitor interacting Ras like 2)
- KCNJ12 (potassium inwardly rectifying channel subfamily J member 12)
- TEAD3 (TEA domain transcription factor 3)
- CSNK2A1 (casein kinase 2 alpha 1)
- UNKL (unk like zinc finger)
- ADGRL3 (adhesion G protein-coupled receptor L3)
- ANAPC10 (anaphase promoting complex subunit 10)
- PXN (paxillin)
- CDC37L1 (cell division cycle 37 like 1, HSP90 cochaperone)
- NBEAL1 (neurobeachin like 1)
- COQ10A (coenzyme Q10A)
- ARL8A (ARF like GTPase 8A)
- MED10 (mediator complex subunit 10)
- TLL2 (tolloid like 2)
- ACOT6 (acyl-CoA thioesterase 6)
- TTC9C (tetratricopeptide repeat domain 9C)
- DDR1 (discoidin domain receptor tyrosine kinase 1)
- ROBO2 (roundabout guidance receptor 2)
- CTDSP2 (CTD small phosphatase 2)
- RIPOR2 (RHO family interacting cell polarization regulator 2)
- C14orf119 (chromosome 14 open reading frame 119)
- GRM5 (glutamate metabotropic receptor 5)
- LIN54 (lin-54 DREAM MuvB core complex component)
- AXIN1 (axin 1)
- ZSWIM5 (zinc finger SWIM-type containing 5)
- SAP30L (SAP30 like)
- PHLDB2 (pleckstrin homology like domain family B member 2)
- FAM76B (family with sequence similarity 76 member B)
- SGF29 (SAGA complex associated factor 29)
- SYP (synaptophysin)
- MTRR (5-methyltetrahydrofolate-homocysteine methyltransferase reductase)
- OLFM2 (olfactomedin 2)
- PEBP1 (phosphatidylethanolamine binding protein 1)
- EXOC8 (exocyst complex component 8)
- MCTP1 (multiple C2 and transmembrane domain containing 1)
- GPR153 (G protein-coupled receptor 153)
- TMSB15B (thymosin beta 15B)
- SPMIP5 (sperm microtubule inner protein 5)
- L1TD1 (LINE1 type transposase domain containing 1)
- DLGAP2 (DLG associated protein 2)
- TDRD5 (tudor domain containing 5)
- SV2B (synaptic vesicle glycoprotein 2B)
- COQ4 (coenzyme Q4)
- ARG2 (arginase 2)
- DCUN1D2 (defective in cullin neddylation 1 domain containing 2)
- MAP3K21 (mitogen-activated protein kinase kinase kinase 21)
- ZMIZ1 (zinc finger MIZ-type containing 1)
- ZNHIT3 (zinc finger HIT-type containing 3)
- CCNJL (cyclin J like)
- HSD17B10 (hydroxysteroid 17-beta dehydrogenase 10)
- ATP6V1G2 (ATPase H+ transporting V1 subunit G2)
- CTTN (cortactin)
- PDLIM5 (PDZ and LIM domain 5)
- SYNRG (synergin gamma)

Gene list: KCNMB4
potassium channel subfamily M regulatory beta subunit 4. MaxiK channels are large conductance, voltage and calcium-sensitive potassium channels which are fundamental to the control of smooth muscle tone and neuronal excitability. MaxiK channels can be formed by 2 subunits: the pore-forming alpha subunit and the modulatory beta subunit. The protein encoded by this gene is an auxiliary beta subunit which slows activation kinetics, leads to steeper calcium sensitivity, and shifts the voltage range of current activation to more negative potentials than does the beta 1 subunit. [provided by RefSeq, Jul 2008] (NCBI Entrez Gene Database, 27345)
